Organism: Homo sapiens
Source: Harmonizome dataset LINCS L1000 CMAP Signatures of Differentially Expressed Genes for Small Molecules
Set type: small molecule perturbation
Association: gene-small molecule associations by differential expression of gene following small molecule perturbation
Measurement: gene expression by L1000 assay

Increased expression (121):
- 1060P11.3
- ABCA8 (ATP binding cassette subfamily A member 8)
- ACTG2 (actin gamma 2, smooth muscle)
- ALDOA (aldolase, fructose-bisphosphate A)
- ALDOB (aldolase, fructose-bisphosphate B)
- ARHGEF18 (Rho/Rac guanine nucleotide exchange factor 18)
- ATF3 (activating transcription factor 3)
- ATP10D (ATPase phospholipid transporting 10D (putative))
- ATP6V1D (ATPase H+ transporting V1 subunit D)
- ATP6V1E1 (ATPase H+ transporting V1 subunit E1)
- BLNK (B cell linker)
- BMP2 (bone morphogenetic protein 2)
- BTG2 (BTG anti-proliferation factor 2)
- BZW2 (basic leucine zipper and W2 domains 2)
- C14orf132 (chromosome 14 open reading frame 132)
- CA2 (carbonic anhydrase 2)
- CADM1 (cell adhesion molecule 1)
- CCDC28A (coiled-coil domain containing 28A)
- CCND3 (cyclin D3)
- CD163 (CD163 molecule)
- CD24 (CD24 molecule)
- CD9 (CD9 molecule)
- CDKN1A (cyclin dependent kinase inhibitor 1A)
- CHGB (chromogranin B)
- CITED2 (Cbp/p300 interacting transactivator with ED-rich tail 2)
- CLIC3 (CLIC family member 3)
- COL21A1 (collagen type XXI alpha 1 chain)
- CPE (carboxypeptidase E)
- CSRP1 (cysteine and glycine rich protein 1)
- DDIT4 (DNA damage inducible transcript 4)
- DDX17 (DEAD-box helicase 17)
- DHRS2 (dehydrogenase/reductase 2)
- DNAJB1 (DnaJ heat shock protein family (Hsp40) member B1)
- DNAJC6 (DnaJ heat shock protein family (Hsp40) member C6)
- DUSP6 (dual specificity phosphatase 6)
- EDN3 (endothelin 3)
- EDNRB (endothelin receptor type B)
- EPAS1 (endothelial PAS domain protein 1)
- FOSB (FosB proto-oncogene, AP-1 transcription factor subunit)
- GAGE3
- GATA6 (GATA binding protein 6)
- GATM (glycine amidinotransferase)
- GLUL (glutamate-ammonia ligase)
- GPM6B (glycoprotein M6B)
- GSDMB (gasdermin B)
- GSN (gelsolin)
- GSTA1 (glutathione S-transferase alpha 1)
- H1-2 (H1.2 linker histone, cluster member)
- H2AC6 (H2A clustered histone 6)
- H2BC12 (H2B clustered histone 12)
- H2BC12L (H2B clustered histone 12 like)
- H2BC21 (H2B clustered histone 21)
- H2BC5 (H2B clustered histone 5)
- H3C10 (H3 clustered histone 10)
- H4C8 (H4 clustered histone 8)
- HMGCS1 (3-hydroxy-3-methylglutaryl-CoA synthase 1)
- HMOX1 (heme oxygenase 1)
- HSPA1A (heat shock protein family A (Hsp70) member 1A)
- HSPA6 (heat shock protein family A (Hsp70) member 6)
- ID2 (inhibitor of DNA binding 2)
- ID3 (inhibitor of DNA binding 3)
- ID4 (inhibitor of DNA binding 4)
- IDI1 (isopentenyl-diphosphate delta isomerase 1)
- IFI6 (interferon alpha inducible protein 6)
- IGFBP5 (insulin like growth factor binding protein 5)
- INA (internexin neuronal intermediate filament protein alpha)
- INSR (insulin receptor)
- ISG15 (ISG15 ubiquitin like modifier)
- JUND (JunD proto-oncogene, AP-1 transcription factor subunit)
- KLHL24 (kelch like family member 24)
- MAN1A1 (mannosidase alpha class 1A member 1)
- MAP1LC3B (microtubule associated protein 1 light chain 3 beta)
- MAPRE2 (microtubule associated protein RP/EB family member 2)
- MCOLN1 (mucolipin TRP cation channel 1)
- MT1E (metallothionein 1E)
- MYO1D (myosin ID)
- NCAM1 (neural cell adhesion molecule 1)
- NCF2 (neutrophil cytosolic factor 2)
- NEAT1 (nuclear paraspeckle assembly transcript 1)
- NEU1 (neuraminidase 1)
- NFIL3 (nuclear factor, interleukin 3 regulated)
- NLRP2 (NLR family pyrin domain containing 2)
- NPIPB3 (nuclear pore complex interacting protein family member B3)
- OLFM4 (olfactomedin 4)
- PALLD (palladin, cytoskeletal associated protein)
- PBXIP1 (PBX homeobox interacting protein 1)
- PCK1 (phosphoenolpyruvate carboxykinase 1)
- PCSK1 (proprotein convertase subtilisin/kexin type 1)
- PDLIM3 (PDZ and LIM domain 3)
- PEG10 (paternally expressed 10)
- PIK3CD (phosphatidylinositol-4,5-bisphosphate 3-kinase catalytic subunit delta)
- POLG2 (DNA polymerase gamma 2, accessory subunit)
- POLR1D (RNA polymerase I and III subunit D)
- POR (cytochrome p450 oxidoreductase)
- POU2AF1 (POU class 2 homeobox associating factor 1)
- PSAP (prosaposin)
- PTGER4 (prostaglandin E receptor 4)
- RAD9A (RAD9 checkpoint clamp component A)
- RHOB (ras homolog family member B)
- SCPEP1 (serine carboxypeptidase 1)
- SELENOP (selenoprotein P)
- SERINC5 (serine incorporator 5)
- SERPINI1 (serpin family I member 1)
- SGK1 (serum/glucocorticoid regulated kinase 1)
- SIK1 (salt inducible kinase 1)
- SLC24A3 (solute carrier family 24 member 3)
- SLC25A16 (solute carrier family 25 member 16)
- SLC25A4 (solute carrier family 25 member 4)
- SLC6A8 (solute carrier family 6 member 8)
- SQSTM1 (sequestosome 1)
- STAT1 (signal transducer and activator of transcription 1)
- SULT1C2 (sulfotransferase family 1C member 2)
- TAGLN (transgelin)
- THEMIS2 (thymocyte selection associated family member 2)
- TOX (thymocyte selection associated high mobility group box)
- TRD (T cell receptor delta locus)
- VAMP1 (vesicle associated membrane protein 1)
- WIPI1 (WD repeat domain, phosphoinositide interacting 1)
- XIST (X inactive specific transcript)
- ZFP36 (ZFP36 zinc finger CCCH-type)
- ZNF331 (zinc finger protein 331)

Decreased expression (144):
ACSL5, ADI1, AHNAK2, ALCAM, ALDH1A3, ANK3, ANP32A, ANP32B, ANP32E, ANXA1, ANXA3, ANXA7, AQP3, ATF5, AURKA, BASP1, BAZ1A, BIN1, BIRC5, BZW1, CBR3, CCNA2, CCNB2, CCND1, CDC25A,
CDC25B, CDCA3, CDCA4, CDK1, CDK2AP1, CENPA, CEP55, COL6A2, CTSH, CXCL14, CXCL8, DCTD, DLGAP5, DNAJC9, DUSP4, EIF1AY, ELK3, EMP3, EPCAM, ESR1, F12, FHL2, FOSL1, FOXM1, FSTL1,
G0S2, GBE1, GPX1, H2AZ1, HMGA2, HMGB2, HOXA10, HOXB7, HSPA8, HSPD1, IGFBP4, IGFBP6, IRAK1, KIF20A, KIF23, KLK10, KPNB1, LAPTM4B, LMNB1, LOXL1, LTBP3, LY6E, MALL, MAP4K4, MBNL1,
MDK, MGST2, MLLT11, MLPH, MRPL23, MZT2B, NETO2, NIBAN1, NKX3-1, NME1, NME4, NRIP1, NSD2, NT5E, P4HTM, PBK, PCBD1, PCLAF, PDGFC, PGM1, PLK1, PLPP2, POLR2I, PRC1, PRNP,
PSMB8, RAB25, RCN1, S100A10, S100A2, SCEL, SCP2, SERPINH1, SHCBP1, SLC35F2, SLC39A4, SLC43A3, SLC7A11, SMAGP, SMC4, SORBS3, SORD, SPDEF, SPINT2, STAG2, STEAP1, SUCLG2, TACC3, TACSTD2, TFPI,
TGFBR2, TLK1, TM4SF1, TMEM109, TMF1, TOP2A, TPBG, TPX2, TSPAN4, TSPAN8, TYMS, UAP1, UBE2C, UBE2E3, WDR82, ZFP36L1, ZNF217, ZNF532, ZWINT

Set: BRD-A39646320_H7270_PC3_24.0_h_10.0_um
